Organism: Homo sapiens
Source: Enrichr library LINCS L1000 Chem Pert
Set type: genes differentially expressed after treatment with a drug or compound
Resource: https://clue.io/

Up-regulated or higher (5):
ASMT DSG2 GYS1 HEMK1 THRA

Down-regulated or lower (5):
MTCL1, NREP, NOP14-AS1, CALM1, CUL4B

Set: CPC014 A375 6H-gefitinib-10.0
